# BRD-K55187425_ON-01910_HCC515_24_h_0.04_um

Organism: Homo sapiens
Source: Harmonizome dataset LINCS L1000 CMAP Signatures of Differentially Expressed Genes for Small Molecules
Set type: small molecule perturbation
Association: gene-small molecule associations by differential expression of gene following small molecule perturbation
Measurement: gene expression by L1000 assay

Increased expression (26):
1060P11.3 BEX1 CCNA2 CCNF CDC42BPB CPS1 CXCL8 DKK3 ENC1 FBN1 FHL1 FLNB FSTL1 GLIPR1 KIF14 KIF20A KIF5C MICAL2 MTA1 PBX3 RHOB SORBS1 SPARC THBS1 TSPAN8
VCL

Decreased expression (28):
SLBP, OLFM4, TCIM, ACD, GSTA4, GALNT3, MMP7, FCGBP, CA12, SELENOP, FBXO21, FGFR2, CTSH, PFN2, KYNU, JCHAIN, HACD3, NEDD9, MXRA5, LCN2, RETREG1, TFAP2B, LYZ, CDH3, AKR1B10,
LBH, GOLGA8B, STAB1
